Set: Myc Activation - 4 hours mouse GSE4356 sample 751
Species: Mus musculus
Database: Enrichr library Gene Perturbations from GEO
Study: GSE4356
Set type: genes differentially expressed after knockdown, knockout, mutation or overexpression of the named gene
Resource: http://www.ncbi.nlm.nih.gov/geo/

Up-regulated or higher (360):
Spink1, Mrps26, Rrp1b, Prss1l, Ppid, Slc12a2, Rnaseh1, Ptcd3, Tsr1, Phb2, Eftud2, Zg16, Try5, Clip4, Topbp1, Pparg, Lsm7, Sez6, Reg3g, Jmjd6, Rasa3, Slc16a1, Nop16, Ctps1, Sf3b6,
Rbm25, Smyd5, Zfp932, Hmgb1, Timcc, Cebpb, Dpp7, Klf10, Ddhd2, Bola2, Ibtk, Ptdss1, Supv3l1, Otud4, Setd6, Mrps17, Ccnd1, Lrrfip1, Amy2a4, Creg1, Ipo7, Ankrd28, Nop58, Gps1, Rsl24d1,
Utp14a, Tars2, Lilrb4a, Ddx51, Mrps15, Ipo5, Rorc, Rnase1, Grk6, Ifi30, Rcan1, Ptges3, Acsl5, Parp1, Mrpl12, Klk1b5, Sephs2, Noct, Klk1b1, Gmip, Wdhd1, Slc29a2, Cinp, Pno1, Cdc37,
Rrs1, Eif4ebp1, Tcof1, Cdca7, Dock5, B3galnt2, Fasn, 5730408K05Rik, Knop1, Ctrb1, Ubap2, Reg2, Rgcc, Crmp1, Myef2, Klk1b22, Cfap68, Ncbp1, Cxcl13, Map3k6, Pnliprp1, Tff2, Dtl, Ppm1g, Fkbp5,
Gart, 2410002F23Rik, Reg3b, Max, Nhp2, Smoc1, Tm7sf3, Abce1, Saa3, Npm1, Timm8a1, Bop1, Ccl9, Hp, Ppan, Amy2a5, Scd1, Xdh, Rgs2, Eif3g, Klk1b9, Arhgdig, Prss2, Fmr1, Alg5,
Ptger4, Try10, Cstf2, Cxcl2, Slc7a5, Bmyc, F3, Cdk18, Cd52, Stc2, Sppl2b, Polr2e, Abt1, Mllt11, AI594671, Rpp14, Afg2a, Abcf1, Txnl4a, Mogs, Plpp3, Rsl1d1, Nop2, Thop1, Cdt1,
Nop56, Dnajc2, Socs3, Snora7a, Ly6a, Tkt, Clps, Nudt19, Msh2, Znrd2, Nsun2, Surf2, Ssbp4, Tspan4, Wwc1, Ssb, Mcm5, Prdm5, Dipk1b, Rab33a, Cdc7, Rbmxl1, Cenpb, Eif2b1, Clca1,
Tbc1d14, Uck2, S100a8, Ctrl, Dek, Serpina3n, Tpd52l1, Slc35e4, Lsg1, Ptgis, Ranbp1, Zdhhc9, Tom1l1, Id1, Ak2, Psmg2, Ilkap, Klk1b16, Cela1, Uchl5, Eif2s1, Mxi1, Nap1l1, Agap3, Dmbt1,
Eif1a, Ola1, Taf1d, Npm3, GM19286, Nip7, Ppp1cb, Abcb1b, Pnpt1, Dtnb, St6galnac4, Thbs1, Napsa, Gusb, Psmd7, Srst, Ca3, Bcap29, Apex1, Psat1, Eno1b, Pim3, Abcg2, Cidec, Taf1c,
Las1l, Fcf1, Slc6a15, Dnaja2, Zfp960, Eef1d, Wdr43, Mecr, Fnbp4, Ebna1bp2, Tmem97, Nup85, Cxcl1, Rbm3, Pdk1, Cdh5, Plac8, Ppy, Sinhcaf, Tfb2m, Pmm1, Pthlh, Strap, Usp48, Elovl6,
Reg1, Tysnd1, Mrpl20, Rrp12, Fam120a, Fzd9, Erh, Snu13, Hsd3b7, Gadd45b, Cipc, Slc6a8, Nefh, Agt, Phtf2, Cebpd, Taf10, Reg3a, Isyna1, Cfd, Usp1, Pes1, Ccl2, Tcerg1, Comtd1,
Srm, Cldn4, Plekha5, Pgam1, Adsl, Bzw2, Ivns1abp, Prss3b, Phxr5, Lancl1, Pgs1, Gnpnat1, Aass, Mrpl34, Cel, A530040E14Rik, Sycn, Rmdn3, Carm1, Pdcd2, Jpt1, Vkorc1, Tmem245, Cse1l, Sod2,
Gpam, 2610005L07Rik, Pak1ip1, Ccl7, Wdr55, Utp4, Hes6, Eif3j1, Imp3, Josd1, Nrtn, Nup54, Klk1, Mcm3, Gnl3, Pfdn2, 2610201A13Rik, Egln1, Colgalt1, E2f5, Crtap, Cela2a, Slc35b2, Srsf10, Slc37a4,
Adpgk, Lgals1, Timm23, Jag2, Polr1b, Cnbp, Strn3, Mat2a, Pds5a, Ak4, Gm2897, Psme3, Ifrd2, Lrg1, Tcea2, Reep6, AI503316, Slc19a1, 2610042L04Rik, Tfdp1, Adi1, Il15ra, Lilrb4b, Amy1, Clpp,
Igfbp3, S100a9, Set, Anp32b, Adipoq, G6pdx, Nucleolin, LOC433053, Trnt1, Ran

Down-regulated or lower (240):
Tmub2 Uba5 Tbc1d23 Mxd4 Chka Phldb2 Mdm2 Ptprn Dnajb2 Ift20 Vps26c Tbc1d24 Gadd45a Anxa6 Pltp Rnf34 Slc4a2 Copz2 H1f2 Cfp Ip6k1 Hspa1a Maged2 Cars1 Msmo1
Creld2 Aox1 Apba3 Lyrm2 Pygo2 Arfgap3 Hacl2 Skic2 Gp1bb Frmd5 Eno2 Igkc Mien1 Hsph1 Bmal1 Btrc Nabp1 Il11ra3 Otud7b Gad1 Slc22a23 Per2 Wdr6 Fbxw7 Tent5c
Immp1l Serpinh1 Ccdc28b Tceal9 Cdk2ap2 Nicn1 Tpp1 Zfp821 Defb1 Dennd4c Ndufs2 Lias Mtss2 Cadps Cnpy2 Grk5 H2-Q1 Tfpt Slc35a2 Edem1 Zmynd8 Arsa Pcsk1 4833420G17Rik Flcn
Parp8 Rpgr Mroh1 Entpd7 Fam151a H3c2 Aldh3a2 Atp6v0b Dhx40 Rev3l Zc3h3 Usp33 Plrg1 Sirt3 Tspyl4 Ascc1 Ftl1-ps2 Dnajb1 Fhdc1 Ahi1 Bet1l Tsc2 Nfya Rcan3 Prom1
Rasd1 Ighg2b Acadm Psme4 Gmppb Col7a1 Elof1 Rnf181 Dgka Derl2 Gm10845 Fkbp1b Cope Hspa5 Xbp1 Stx18 Slc35b1 Cdkn2b Dmpk Dcx Atp6v1d Slc4a3 Abcd4 Ufc1 Gdi1
Tekt2 Nkx2-2 Gbf1 Ubxn4 Ccl27b Klc4 Glmp Gnpda1 Snhg11 Abcb9 Rtn1 Gch1 Ppm1b Pdgfa Cd8b1 STXBP3A Rab24 Spcs2 Septin5 Myh14 Gtpbp2 Dio1 Pbx2 Hnrnph3 Agl
Cog6 Zfp68 Adprm Hsd17b11 Rtn4 6430706D22Rik Nit1 Med23 Dnajb11 Htatip2 Kdelr3 Isg20 Med12 Hspa4l Mapk10 Pard6a Trp53inp2 Mthfr Tmprss2 Apbb1 Il6ra Ranbp9 Rsph3b Cox6a2 Tmem119
Armcx2 Th Gabarap Gadd45g Anapc2 Etv1 Tmem229b Isl1 Papss2 Selenos Il1r1 Tssc4 Gpd2 Ppp1r1a Ddr1 Igkv6-23 Serpinb6a Arhgef5 Ldlr Mrpl4 Spp1 Xlr3b Kazald1 Hdac6 Golga4
Smim48 Mx1 Wsb2 Stx5a Tbce Etfa Vps37c Ddit3 Frzb Dap Fkbp2 Cacnb3 Bpgm Anxa5 Arl3 Prepl LOC674800 Inpp5j Prrg2 Pigr Hdlbp Hspa1b Adora1 Pdx1 Nhsl3
Dpagt1 Cd59a Manf Slc22a17 Btg1 Trafd1 Fam50a Gpx3 P2rx4 Hmgcl Pla2g6 Yipf5 Meg3 Mtch2 Gcg
